chlorcyclizine-3810
Homo sapiens, Enrichr library Old CMAP

Set type: genes differentially expressed after treatment with a drug or compound
Resource: http://www.broadinstitute.org/cmap/

Up-regulated or higher (100):
MED25, ACRV1, IL15, OR2B6, PTCRA, H3C11, MOG, PCDH11X, SOCS1, KCNJ5, KHDRBS2, DRICH1, CLIC2, PRDX2, MYL11, ITGB8, CELA2A, PSMB1, SEMA3G, RNASEL, USP2, MGAT3, RARB, PRX, FLG,
RGSL1, SLC16A5, GRM7, RFXAP, GNAT2, MOS, MTHFR, VAMP5, KCNA6, LILRB3, ABI2, FOXRED2, TPM2, CTRC, GSTA3, CR1, CDC14B, ZFPL1, PARP6, TOX, SDHB, RAG1, CALD1, EXOSC1, TMPRSS11D,
KCNH2, RUNX1T1, SPATA1, IL36RN, NF1, WNT2, CSHL1, F2RL3, DNAH9, MC2R, HTR1D, LSP1, LOC100288941, CYP4F3, TP63, APAF1, MAPK8IP3, BTF3P11, DCN, ERCC4, MEGF6, NR5A2, C22orf46P, OPRPN, SERHL2,
USP46, RNASE1, HPSE2, DIAPH2-AS1, NR4A2, EYA3, SH3BP2, APOL2, KRT85, RPS4Y1, BORCS6, HSPA6, CD4, TYRP1, TCF3, CHRNA2, ACAN, SLC2A5, CCDC28B, PDZRN3, HOXB3, PLCH2, SPACA1, GADD45GIP1, CEACAM7

Down-regulated or lower (100):
MMP3, MLYCD, ARMCX4, ZBTB33, HOXA7, DNAI4, HIRA, C1orf21, IL11RA, ASPHD1, FBXL7, EEF2KMT, PLAG1, ZNF749, FAM110B, MINDY3, GTF2A1, AGPAT4, TNFRSF13B, MTA2, EPB41L5, BCHE, APBB3, CLCN6, BCL2L10,
H2AC17, ZNF639, SLC2A9, DNAJA4, TLN2, ZNF702P, LATS1, ZKSCAN8, PODNL1, NDNF, MATN3, LOC100294391, KRT31, OR7E47P, ZNF675, PRR7, FLJ21369, MTCP1, QPCTL, TUT1, ZNF516, MN1, TRAC, GNG7, PPP1R14D,
CDC42EP1, RNF125, ZNF155, MED31, AP1S1, GLB1L, FSHB, IRF2BP1, DUSP2, SAYSD1, BBC3, SYCP2, OLFML2B, AGMAT, VGLL3, FAN1, SULT1A2, PADI1, ADGRL2, TRMT44, KIAA0319L, CRYBG2, QSER1, MEFV, KCNMB4,
SOBP, TMEM74B, PAK1, THNSL1, ATP1A3, IL32, NDP, UNC93B1, C1R, NAA80, PRAF2, TNS2, IDI2-AS1, BTBD8, DDX60, S1PR1, RASL11B, OGDHL, FOS, ZCWPW1, FKBP5, ZNF480, CPNE7, TOR4A, ST7L
